Organism: Homo sapiens
Source: KnockTF
Method: differential expression after knockdown or knockout of a transcription factor or cofactor; direction is not given

Most changed genes, in the source's order (500):
UGT2A3, SHISA3, BTLA, LOC100129620, CAPN14, TTC29, PROK2, SLC22A1, ANKRD30A, CNTN3, TCF24, PRSS55, NT5M, MYH1, KRTAP4-4, LOC100129917, FETUB, SPAG4, FAM178B, NKAPL, ZNF750, TNP1, ENTHD1, CAPZA3, LOC100294362,
LILRB5, NTNG2, REDIC1, ZNF792, GK3, PPM1J, CYP4Z2P, PPP1R14A, DNAI3, SLC16A4, TIFAB, SELENBP1, JCHAIN, CRYBA1, MEOX1, ATP6V0A4, ZSCAN4, PCDHGA4, RFPL1, ZNF793, FLG2, GPR20, TMEM175, ABCA13, ZMYND12,
SIAH3, RNF182, ROR2, BNIPL, ADGRD2, PLXNB3, LGSN, UMODL1, DUSP2, OR2C3, GPR183, SEL1L2, BRSK1, CALML6, MYH16, SCARNA2, INSM1, HSPB3, NPBWR2, IL33, NTS, SGIP1, GALR2, HHATL, CSGALNACT1,
CRISP3, KCNC1, LHX1, TMEM88, MSH4, ZNF549, C14orf93, RPTN, RNF217-AS1, FABP2, APOF, FREM2, TEX56P, ZNF404, ANO5, SLC18A1, SCG3, TRPC7, PCDHA5, POM121L10P, AGR3, E2F5, LOC284294, HTR2B, FOXO4,
HS3ST6, AACSP1, CEACAM8, RGS22, KBTBD11, MGC2889, FLJ13224, GCKR, SLC17A8, DPPA2, TEDDM1, LRRC10B, RAPGEFL1, SLC7A10, MOGAT2, H2BC3, AOC3, MYF5, CNPY1, TEX13B, GALK1, HYMAI, STAP1, PRG3, ATP4A,
C10orf62, ADAM2, SPO11, PNLDC1, GLYATL1, S100A7, TACR2, IL4, CASP5, NRG4, CD8A, CRISP2, PCSK1, CABP2, FBLN2, LYPD5, IL26, LOC100133920, TMCO2, SELL, IP6K3, IGSF11, SATB1, CLCA1, LTB4R2,
HCG9, SAXO5, SLC26A9, COL9A3, IGLL1, CRYGD, CDK5R2, PTX3, PCDH15, GPR3, LOC647323, RPA4, KNCN, OR5H1, MBL2, CCL8, THBS2, CTAGE11P, ATXN3L, TPRG1, GGT6, BST2, H3C11, AGRP, PPP4R3C,
MGC16025, LHFPL1, IFNK, OR5K1, SYCE2, PTH2R, FIMP1, SDR9C7, KRT27, GLIS3, CTCFL, PNPLA1, FBXO39, MIR10A, AFP, PKD1L1-AS1, INHBE, PPP1R3A, NKAPP1, LOC340017, GCM1, SCGB3A1, H1-4, SLC10A4, HBD,
TEX55, EGOT, NKAIN2, ANKRD7, GPA33, TRPM5, TRIM63, RPRML, DLG4, FLT3, C2CD4A, CCRL2, RSPH1, NGFR, LYZ, RPPH1, PTPRZ1, NLGN3, TEC, SCN1B, TIMP4, HSPA1L, LRRC31, PLPPR5, IL4I1,
RNASE11, RBM46, LRP1B, GRB14, SPRR2B, IL40, LAG3, LALBA, RGS13, COXFA4L3, LINC02249, CLEC10A, PALM, SLC5A10, RNF122, GABRR3, SMPX, CACNA2D3, CCL17, RAB6A, C1QTNF4, SBSN, PDYN, DLX5, ZNF154,
SMTNL1, CYP11B2, SIT1, GPR55, KRT32, CSTA, IL2, LONRF2, AICDA, DNAI7, NLRP6, DDN, RBP7, CUBN, CLEC1B, PPDPFL, TMEM170B, ERO1B, CD3D, MAK, TULP2, TBX20, SOSTDC1, SCGB1A1, CCL4,
LOC401134, SYCE1L, RAX2, LMTK1, SLC35F4, GOLGA6L6, GKN1, GBX2, ENDOU, CD38, ART4, HEPACAM2, TTLL13, H2BC13, KLHL10, TTLL6, RCVRN, REM2, SCIN, DNASE1L2, CCDC140, SNRPN, LCTL, GP9, GNRHR2,
SPMIP2, BMP4, ACP5, FOXA3, ISLR, KIR3DL1, PNPLA5, KCNAB3, CYP4F8, GDF2, SPRR1B, ACHE, LOC728392, C1QTNF12, KCNU1, XIRP2, KRTAP5-9, TRAPPC14, POPDC2, SLC25A31, LOC284837, ZNF414, SLITRK1, TAS2R40, POM121L8P,
THEM5, ABCC2, LOC284661, PNLIP, DKK2, TECTB, L1CAM, SLC38A3, LINC01549, CHSY3, FSCB, CCDC190, MEGF6, NLRP3, CDH7, NFE2, CRY2, MLC1, OGN, OR7A5, AMBN, FRMPD1, MC3R, HAAO, IDI2,
FOXD3, ACSM2B, LCN6, SOST, TGM7, SLC5A8, GARIN5A, FAM167B, SDSL, KCNE5, KCNA1, IL24, SLC7A14, COLCA1, WIF1, VMO1, IQCF5, ZNF705G, KCTD21, SERPINA6, MIR17HG, LIX1, TBX22, APBB1, KIAA0087,
AQP6, PODXL2, LINC02909, PRKAR2B, TRIM40, ANKRD45, WFDC1, TLX3, SLC25A18, TIE1, GPR84, NANOS2, CLUL1, DYNLRB2, ASCL3, ARHGEF1, BDH1, TREML2, ALX4, ENTPD3, H4C13, STMN2, IL32, DEFB132, MYO18B,
GCNT3, SLC46A3, EXTL1, MGAM, TUBA8, EGLN2, LRRN1, PDE9A, HES7, FSCN2, IGFALS, PAPSS2, AJM1, SLC28A2, CRCT1, MIR4313, GPR62, QPCTL, BCHE, EPO, ZC3H12D, UCN2, CLYBL, CD1D, SFTA2,
LILRA6, LOC100130331, SRGAP2, ANGPTL7, GJA4, ATP6V1C2, SLITRK2, ELMOD3, ZIC3, S100A9, LOXHD1, IPCEF1, FGR, CLCA4, ACY1, CCL24, IRGC, ZDHHC8BP, DENND10, MORN5, OTOP2, GHSR, GASK1B, DEFB1, FER1L5,
GPR15, RNF5, ABCB4, SUN3, CNTN6, GPR22, GIMAP7, MMRN1, SPACA1, AKR1E2, CLEC4G, CRYGA, KANK3, UGT2B4, PXDNL, C19orf73, ADCK5, PADI4, TIPE2, FCRL1, SCGN, NKX3-2, OXGR1, SERPINA10, RORB,
LHX6, CDKN2A-AS1, DLG2, H4C11, CD1C, GLRA2, CSDC2, CRX, TSPAN11, CHGA, ENTREP2, SRCIN1, RSPH4A, PDE4DIP, GPR32, ASB2, CRYGC, SLC12A5, SLITRK5, NANOG, KCNN2, GREM1, SERPINB13, LOC400548, IMPG1

Perturbed factor: TP63 (DataSet_01_200)
